Gene set: 17beta-estradiol_mouse_uterus_GSE6931_ligand:86
Species: Mus musculus
Database: Enrichr library Ligand Perturbations from GEO
Study: GSE6931
Set type: genes differentially expressed after treatment with a ligand
Resource: http://www.ncbi.nlm.nih.gov/geo/

Up-regulated or higher (324):
Rps24, Atp1a1, Idi1, Asns, Ranbp1, Gps1, Anxa2, Myh9, Timm13, Plk2, Hnrnpdl, Sec31a, Col5a1, Hsph1, Gspt1, Actg1, Rars1, Sumo1, Inhbb, Col6a2, Cct4, Rsl1d1, Mthfd2, Trim28, Tars1,
Ddx21, Hba-a2, Dnaaf10, Banf1, Eif2s1, Slc25a39, Mir686, Arf4, Sec61b, Hspe1, Cd164, Fam98a, Pno1, Actr3, Pcp4l1, Mrfap1, Cox6a1, Igkv4-55, Arpc2, Srpra, Rnf4, Iars1, Gnas, Atp5f1c, Gm12693,
Ackr3, Glrx3, Ppa1, Gar1, Npm1, Ptges3, Serpinh1, Hspa9, Sprr2i, Polr2m, Ca2, Socs1, Pcna, Timm23, Igkv4-59, Ssr3, Gadd45a, Gtpbp4, Nutf2, Dnaja1, Rps27a, Slc7a5, Bud31, Top1, Igkv4-70,
Hnrnpm, Chd4, Vmp1, Ampd3, Csnk1a1, Tsr1, Srm, Hdlbp, Cd24a, Nop56, Rpl34, Set, Hspd1, Sqle, Gm11847, Igkv4-58, Eif1, Ogn, H2az1, Psmd6, Rpl41, Alg2, Surf2, Cct8, Psmd1,
Abcc3, Snrpe, Ppia, Clic4, Atp5mk, Bmi1, Atf4, Degs1, Taf1d, Thumpd3, Hdgf, Cnbp, Snx3, Rgs3, Hsp90b1, Otud4, Etf1, Psmb2, Lamc2, Ppid, Calm1, Rbm17, Col6a1, Nars1, Elovl5,
Cdk2ap1, Ctla2a, Slc35b1, Nop2, Tpt1, Plet1, Larp1, Eif3g, Ramp3, Rps15a, Igsf10, Ociad1, Dscaml1, Cltc, Mcfd2, Med27, Nop16, Txn1, Septin7, Prdx1, Eif1a, Gorasp2, Socs2, Tmed7, Dio2,
Manf, Dnajb11, Dynll1, Ly6a, Vapa, Lrrc59, Hnrnpd, Psmc6, Skp1, Atf1, Col6a3, Bysl, Pnp, Azin1, Htra1, Gng12, G3bp1, Errfi1, Strap, Igkc, Txn2, Ptp4a1, Hba-a1, Atf5, Sec13,
Sec61g, Morf4l2, Cct3, Med22, Igkv4-72, Fkbp4, Cstb, Ran, Wdr43, Sprr2e, Cct7, Hmgcs1, Sumo3, Gnl3, Col4a1, Pcbp1, Taf10, Aars1, Wdr1, Rps2, Cebpz, Hsp90aa1, Creld2, Igf1, Actg2,
Srsf2, Nop58, Ldha, Msn, Twist2, Mad2l1, Prmt1, Tra2b, Cnih1, Pum3, Actr2, Hmgn1, Pgk1, Tpm4, Rpl5, Gng5, Ltf, Dnaja3, Snrpd2, Fpgs, Btf3, Rbbp7, Psmb7, Amd2, Tle3,
Srrt, Ppp1r14b, Psmc2, Cebpb, Padi2, Calu, Rrs1, Fbl, Tmod3, Psmd7, Ier2, Cd63, Bzw2, Snhg1, Ctps1, Sprr2f, Abce1, Pabpc1, Wdr77, Mrpl18, Psma3, Fkbp1a, Gadd45g, Sec61a1, Ssrp1,
Hspa5, Impdh2, Eif3j1, Eif3d, Rps11, Uqcrc2, Slc3a2, Igkv4-68, 5730408K05Rik, Utp4, Eng, Rasd1, Adh1, Tmed2, Psma2, Mdfic, Col4a2, Rbm3, Uqcrb, Hnrnph1, Uqcrq, Hspa4, Eprs1, Eif2s3x, Gars1,
Snu13, Zzz3, Ldlr, Raly, U2af2, Ubap2, Smdt1, Aldh1a2, Nucleolin, Mat2a, Rac1, Elavl1, Psat1, Nrp1, Magoh, Rraga, Psma5, Slc25a4, Ube2n, Cct5, Ostc, Mdh2, Hbb-b2, Hif1a, Prkar1a,
Ybx3, Selenot, Lgals1, Sar1a, Gja1, Aimp2, Psma4, Anp32b, Cdc42, Rps26, Hspa8, Tubb6, Hbb-b1, Itgb1, Gm15772, Ctss, Fbln2, Nhp2, Atp1b3, Serp1, Erh, Hnrnpa2b1, Psma6, Gnai3

Down-regulated or lower (276):
Aamp, Acaa1a, Acaa2, Actb, Acvr2b, Adcy6, Add1, Ahnak, Akap8l, Akr1a1, Anapc5, Angptl2, Ankrd10, Anpep, Anxa5, Apcdd1, Apoe, App, Arf1, Arglu1, Arhgef25, Arl6ip1, Atox1, Atp5if1, Atp6v0b,
B2m, BC094435, Bgn, Bnip3l, Bri3, Grcc10, C4a, Cadm1, Capn1, Cavin1, Cbx6, Ccl21a, Ccnl2, Cd74, Cd9, Cd99, Cdkn1c, Cfd, Chchd10, Gm44502, Cirbp, Ckb, Clca1, Cldn5, Clk1,
Cndp2, Cog6, Cox7a2l, Cox7c, Cpe, Crip1, Cst3, Ctdsp2, Ctnnb1, Ctsd, Ctsf, Cyb5r3, Cyp2e1, D12Ertd123e, Dap, Ddah2, Dock9, Ech1, Eef1a1, Eef1d, Eef2, Egln2, Ehmt2, Eif3k, Eif4a2,
Ephx1, Epn1, Erdr1x, Extl3, Fam171a1, Fbln1, Fgfr2, Fmo1, Fryl, Fth1, Fxyd1, Fzd2, Gabarap, Gabarapl1, Gbp7, Glmp, Rps18-ps6, Gm10845, Ftl1-ps2, Rpl27a-ps4, Gm6570, Gpx3, Grina, Gsk3a, Gsn,
Gstm1, Gstp1, Gstt1, Gtf2i, H1f0, H1f2, H2-D1, H2-Q7, H2az2, Hcfc1r1, Hdac5, Hdac7, Hk1, Hnrnph3, Hoxd4, Id2, Id3, Ifitm3, Igfbp3, Igfbp6, Igh-VJ558, Igsf8, Ilk, Inmt, Inpp5k,
Inppl1, Irgm2, Islr, Itm2b, Itm2c, Jund, Kctd12, Lamp1, Laptm4a, Laptm4b, Lbp, Ldb2, LOC674800, Lsp1, Lta4h, Ltbp4, Lum, Ly6c1, Maf1, Maged1, Man2c1, Map1lc3b, Marcks, Mdk, Med24,
Mfge8, Mgp, Mmp14, Mprip, Msx1, Mt1, Mt2, MARC2, Mxd4, Myh11, Nbl1, Ndrg1, Ndufa7, Ndufv1, Nfix, Nisch, Npc2, Nrep, Nsa2, Numa1, Oaz1-ps, Ogt, Palm, Park7, Penk,
Pgrmc1, Phpt1, Plac8, Plat, Plp2, Pltp, Ppp2r5a, Prnp, Psap, Psd, Ptms, Ptov1, Ptpn13, Pttg1ip, Rabac1, Rack1, Ramp1, Rarres2, Rere, Rgl2, Rin2, Rmnd5a, Rnase4, Rnf10, Rnf167,
Rpl10, Rpl10a, Rpl13, Rpl18, Rpl21, Rpl22l1, Rpl27a, Rpl3, Rpl36, Rpl6, Rpl7, Rpl7a, Rpl8, Rplp0, Rplp1, Rps10, Rps16-ps2, Rps19, Rps23, Rps27rt, Rps3a1, Rps5, Rps6, Rsrp1, Rxrb,
S100a6, Scd1, Scd2, Serinc3, Serping1, Sesn1, Sfrp2, Sgce, Slc39a4, Smad4, Smarca2, Sox17, Sox4, Sparcl1, Spock2, Sptbn1, Sqstm1, Srsf5, Sun2, Surf4, Tcf4, Tef, Tgfbi, Thy1, Timp3,
Tmed4, Tmem176a, Tmem176b, Tmsb10, Tns2, Tnxb, Trio, Trpc4ap, Tsc22d1, Tspan9, Tspo, Tuba1b, Txnip, Ubc, Ugt1a10, Use1, Vkorc1, Vps28, Wbp1, Wfdc2, Wls, Xpr1, Ypel3, Ythdc1, Zbtb20,
Zfp36l1
